Set: methotrexate-1599
Species: Homo sapiens
Database: Harmonizome dataset CMAP Signatures of Differentially Expressed Genes for Small Molecules
Set type: small molecule perturbation
Association: gene-small molecule associations by differential expression of gene following small molecule perturbation
Measurement: gene expression by microarray

Increased expression (100):
NUP205, TMEM161A, LDB1, AP1S1, RIN1, RWDD2B, MOB3B, ZC3H7B, RASSF4, SERPINB2, LZTR1, CETN1, KCNA3, SDHAF3, TRMT61A, MAGT1, GMPPB, RAD51D, ZC3H14, SETD4, NEAT1, TRD, TRIM14, SPG7, THTPA,
CDK2AP1, CCNA1, LOC202181, BCL11A, DMAC2, NHEJ1, RNF121, TBC1D30, RASL11B, CTBP2, NDRG3, PRR14L, NADK, SPN, RBM12B, RNF144A, GATA2, BCAN, SUOX, SOAT1, GCDH, EID1, SLC37A4, HOXD1, SRI,
NEU1, SNX17, YIPF2, GP1BA, HGF, IFITM3, ZNF443, SPR, PTP4A1, POLI, PFDN1, NAA80, LRRC37A2, KRIT1, ZKSCAN5, ZNF552, UNC45A, ZNF839, PCIF1, UBTF, ALPK1, SPATA20, ZNF226, SUGP1, ARF3,
MAP7D3, PGAP4, GJD2, GRK6, GPRIN2, SZT2, AKAP13, KYNU, SIDT2, SZRD1, HTATIP2, LDAF1, PEX26, MPZL1, MICALL1, MYO1B, REC8, PCSK1N, UCP2, RWDD3, YLPM1, CYB561, AMBRA1, MTRR, C11orf71

Decreased expression (100):
ABHD3, ANAPC2, ANXA2P2, APOBR, ASPM, AURKB, B3GNT2, BCOR, BMI1, BUB1B, C6orf47, C8orf44, C9orf40, CAPN15, CCNB1, CDC20, CDC37, CDCA8, CDKN3, CENPE, CHRNB2, CHST11, CKS2, CLTCL1, DBF4,
DDX54, DHX8, DLGAP5, DNAJB6, DOLK, ELP3, EMC9, ERO1A, FAM174C, FCHSD2, FMNL1, H1-10, H1-2, H2BC5, H4C3, HAGH, HMMR, ILK, INPPL1, IRF2, JPT1, KCTD20, KIF11, KIF20A, KIFC1,
LOC642236, LOC729164, LRRC37A3, MAN2B1, MEPCE, MSL2, NCAPD2, NDC80, NOD1, NUDT4, OR1D2, PAK1IP1, PARP16, PBX3, PCDHGB5, PHLPP1, PIK3C2B, PIM2, PLK1, POLE, PRC1, PRKRIP1, PSRC1, PTTG1, RAB4B,
RALY, RBBP6, RNF103, RNF11, RNF122, RNF220, RRP1, SCPEP1, SELP, SLC10A1, SLC35H1, SRGAP2, SRRD, SSNA1, TACC3, TAF15, TCTN2, TMEM165, TNFRSF12A, TUBB4B, UBE2C, UBE2S, USP39, WWC2, ZSCAN9
